# hecogenin-2716

Organism: Homo sapiens
Source: Harmonizome dataset CMAP Signatures of Differentially Expressed Genes for Small Molecules
Set type: small molecule perturbation
Association: gene-small molecule associations by differential expression of gene following small molecule perturbation
Measurement: gene expression by microarray

Increased expression (99):
MPP3, HTR2B, MYH10, EML3, SOX13, C1QTNF1, H2BC4, PEX16, RAPGEFL1, SLC24A2, CRY2, FUT6, TBX5, ZNF500, CD200, CDH6, TRBC1, CYTH1, HSD17B14, SYNGR3, SLC25A16, VEGFA, CACNA1I, PPP2R3B, IFNB1,
NRG2, RFX3, GPRC5D, AFF4, ITGA6, MXD4, SSTR4, FLRT1, SEMA6D, BAZ2A, OR12D2, HSPA2, DDAH2, BCL6, AHCYL2, NF1, TAAR3P, FAM169A, SEMA6B, KCNMB2, PHF14, SPHK1, GLI3, PRMT8, PPP2R1B,
RUBCNL, SLC12A3, EXTL3, GSK3A, CXCR3, DOK5, CDH11, CA5A, PLPPR2, COL14A1, ACTA2, PADI1, TMEM63A, PAPPA2, DSG2, PTPRF, FGFR1, CD180, SYNDIG1, ARID4B, DNAJC4, DNASE2, DBT, RANBP1, PTPN22,
TMEFF1, ST6GAL1, BMP7, ZSCAN18, CNNM2, KRT18, CRYBG2, TLN2, TSC22D2, PRKY, DUSP9, GCM1, MOG, CDC42EP2, DDX51, CD1E, LIG3, CDCP1, FUT7, RPS2P45, F11R, NR4A1, NRDE2, TBXA2R

Decreased expression (97):
IRS1, SMR3A, BNC2, PPP1R3C, LTBP3, RCAN3, GPRC5C, ZNF480, PDE6B, IPO8, GNL3LP1, PDE6C, LINC00597, CASS4, ATAD2B, TEAD3, PKD2L2, H2AC13, ZNF778, SLC6A20, H3C10, MBL1P, DDN, TIGD6, ARMCX4,
PEX13, BMP15, USP6NL, MEP1B, SUSD5, TMC5, CCRL2, IFT140, SCN10A, CCDC57, LNPEP, ABCC2, EIF5A2, OR2F1, PRF1, MLPH, CHPF, PCYOX1, FLT4, KLRG1, KHDRBS3, ZNF667, RANBP17, IFNA14, POM121,
USB1, CD82, CILK1, PRSS53, MTG1, METTL16, DSPP, TWSG1, OLR1, SLC35F6, GRIP2, RNF126P1, IL2, SPTLC3, TM7SF2, GPR75, ZNF552, SLC16A6, MAPK8, NAG18, SLC5A5, FGF23, BPHL, REM1, ADM,
EEIG1, CD70, PRDM1, VPS53, UPB1, SPATA1, LPAR4, H3C2, RWDD2A, RNF19A, TUBA4B, TBL1Y, H2AC17, VASH1, KLK7, HIVEP3, MEGF8, POU5F1B, GPC3, SCGB2A2, MAB21L1, MTSS2
